# PCK1

Organism: Homo sapiens
Source: Harmonizome dataset LINCS L1000 CMAP CRISPR Knockout Consensus Signatures
Set type: gene perturbation
Association: gene-gene associations by differential expression of gene A following perturbation of gene B
Measurement: gene expression by L1000 assay

phosphoenolpyruvate carboxykinase 1 (soluble). This gene is a main control point for the regulation of gluconeogenesis. The cytosolic enzyme encoded by this gene, along with GTP, catalyzes the formation of phosphoenolpyruvate from oxaloacetate, with the release of carbon dioxide and GDP. The expression of this gene can be regulated by insulin, glucocorticoids, glucagon, cAMP, and diet. Defects in this gene are a cause of cytosolic phosphoenolpyruvate carboxykinase deficiency. A mitochondrial isozyme of the encoded protein also has been characterized. [provided by RefSeq, Jul 2008] (NCBI Entrez Gene Database, 5105)

Increased expression (250):
CXCL14, TUBB2A, TUBB2B, SELENOP, MELK, ABLIM1, IL32, SIRT3, NDRG1, KRT14, LAMB3, UCHL1, XPO7, CRABP2, YBX3, CCN3, KRT1, SYNE3, ACTB, PXDN, FAM3C, TGFBR3, PLS3, KRT6A, HPGD,
KRT16, SDC1, SOX11, MEN1, MIA, CALCA, PIN1, GRN, FGF9, PTGER4, AZGP1, PTPRE, APLP2, HLA-B, ID4, ENAH, AKR1B10, KRT6B, MEOX2, AHNAK2, PBX3, VLDLR, STK26, CALB1, PGGHG,
RUNX1, DSP, NDRG4, RRS1, MACF1, ATP2B4, PUF60, INAVA, S100A10, SPRR1B, PPL, RELB, PAM, LY6D, PMM2, EIF5B, CHRNA1, ELP1, SLC75A1, TM7SF2, PDZD2, DBN1, CD151, LCK, RBMS1,
GOLGA8H, SLC35G2, FGFBP1, PRKCA, SPINK2, PON3, KLF2, CDC37, COL9A2, NES, SNCA, EPS8L2, AIM2, LPIN1, RCAN1, GARS1, ALB, FABP4, CRABP1, ADGRL2, ITGA6, THBS4, KRT2, CALML3, VGLL4,
INPPL1, GAL, SLC67A1, KLF6, SYBU, SEL1L3, XIC, HEATR1, SLC18A1, JAG2, COMP, DYNC1LI2, LAD1, PDGFD, AHCYL2, RAPGEF2, RRP12, PRMT1, ARPC1B, FOXO1, JUNB, SH3BGRL3, PRKD2, TNNC1, MYH9,
PSAP, PKP1, RTL8C, CD81, LAPTM4B, SPINT1, PPP2R5E, TMPRSS11E, BCR, FZD5, RNF128, USP18, MVP, ABHD2, LGALS9, PLD3, KRT5, NID1, BEX3, MT1X, USP11, KLC1, TNFRSF21, KBTBD11, CALML5,
ANK2, PIM1, PEG10, FADS3, NDFIP1, ITGA3, ATP6V0E2, FAM110B, S100A2, ITGB2, PDZK1IP1, FARSA, TENM3, RASA4, TRIM29, MICAL1, NKX2-1, KLK5, SPON2, FLI1, SFRP4, NRN1, MFAP5, E2F2, PTPRZ1,
PHLDA2, PLXNA1, F12, NOTCH3, TARP, PTN, PRKDC, MAN2A1, LPCAT1, NAP1L4, PIEZO1, HACD2, FMO2, TCTA, FAM30A, ZFP36L2, SEMA4D, PCDH9, PNMA2, SNHG14, GPR107, COL18A1, RBM38, BMP2, NBEAL2,
TIMP3, LPP, PRELP, MTMR11, SRPX2, FMO5, AKR1C2, TCF3, SERPINI1, FGG, RNASET2, CDO1, PITRM1, CLCA2, TNFRSF10B, TCF4, AP3D1, TAGLN2, LCP1, CELF2, KLF7, CKAP4, GRB10, BRD4, NRCAM,
SAMD4A, MICAL3, CD99, CHD7, OLFML2A, PUM3, JMJD6, IFRD2, SCRIB, EFNA5, UXS1, CNMD, PLXDC1, JMJD1C, COL14A1, CYB561, LTBP2, LRRFIP1, NFATC3, KIF13B, FGFR1, ZNF512B, EPHB4, BIN3, PDLIM2

Decreased expression (249):
PCNA, MSMB, SRGN, LTF, CKS2, S100P, TFF1, AGR2, TYMS, ITGAE, SNRPG, EVI2A, CDC42, NXT1, GSTO1, ZBTB18, ARNT2, RGS10, SAP30, FOXF1, OLFM1, MAGEA3, CCNE2, SNRPB, BASP1,
DEFA4, RARRES1, MKKS, IGFBP4, SLC38A2, MLF1, SRC, ARL3, H2AC8, RGS1, SERPINE2, PRPS2, AMIGO2, WFDC1, CPS1, MGAM, PCLAF, RPA3, DNAJC15, CCP110, FGFR3, PANK2, MLPH, NTS, GALC,
SLC24A3, RPS6KA5, RIN2, CHN2, PBX1, RACGAP1, CEACAM8, SSX2IP, TFF3, NNMT, PPP2R3C, AURKA, NR2F1, DNAJB4, TBC1D9, NME4, SNX5, VCAM1, CLC, MAGEB2, TCN1, EFHC2, UPK1B, SCGB1D2, PLCB4,
OLFM4, COXFA4, SLC25A46, DCPH1, SLC22A4, ASRGL1, AGTR1, GREM1, GNG11, TMEM230, CDS2, NME5, CLDN10, PDZK1, TEX30, NUSAP1, UGCG, PLOD2, HEY1, TOB1, ANXA3, SOX9, WNT5A, NUP50, ADIRF,
NPY1R, MAOB, TGFB1I1, RPS27L, PSMA6, NRGN, SNRPB2, CAPZA2, GCK, SCD5, STOM, ARHGAP29, CMC2, MS4A3, MPC1, GPRC5A, NDUFA6, TIMP1, SAMSN1, MMD, SLC16A4, CEP43, COBL, CRNKL1, PDK4,
DMBT1, MRPL18, COL6A3, CAMK2N1, MEIS2, PRG2, YTHDF1, COPS4, CETN2, CTNNAL1, KIF20A, BICC1, H2AZ1, LYZ, CPB1, PTP4A2, LSM1, SAR1B, ST18, ITGB3BP, CD48, SCGB2A1, ALG5, HGF, ARMCX6,
CAMP, ENC1, ANO1, ALOX5, SPARCL1, SNAP25, FUCA1, PDE1A, ARL6IP1, TTC33, PLSCR1, CCND2, COX7B, USP22, MPO, NPL, DYNLT3, PLIN2, MNAT1, CREM, FGFR2, NEK2, PCSK6, LGALS13, NDUFB5,
CIB1, IFIT1, PRIM1, DYNLT1, HMGB2, ATF1, INSIG1, CDKN3, IL1R1, GJA1, KCNJ2, PTP4A1, PSMA2, SAT1, WSB1, BPI, PMP22, DNAAF11, MET, SLC44A4, APOC1, IL6ST, SPA17, NANS, TMPRSS4,
MRPL48, C21orf91, CD40, PRR4, APOBEC3G, NSFL1C, SERP1, RGS2, H2BC5, TJP3, IFI6, IGSF6, BCL2A1, PRCP, ABHD10, TBPL1, H2AZ2, MYRF, UXT, ATP2B2, SLC16A6, ATG3, GINS1, CRTC3, TKTL1,
APOLD1, NFU1, PTPN13, ESR1, IFI44, CRIPT, SOCS5, ABCC4, HCRT, CYP2B6, UBE2C, SRPRB, ENPP2, SLC3A1, SUB1, NRAS, MSH2, ANPEP, PLA2G4A, IFT46, NAT1, RAP1A, CD300A, TBX3

Link: https://ncbi.nlm.nih.gov/gene/5105
